Verapamil_NCI-H661
Homo sapiens, Harmonizome dataset Tahoe Therapeutics Tahoe 100M Perturbation Atlas

Verapamil perturbation in NCI-H661 cell line (Tahoe Therapeutics)

Set type: drug perturbation
Association: gene-drug perturbation associations by differential expression of gene following drug perturbation
Measurement: gene expression by RNA-seq

Increased expression (100):
- MKI67 (marker of proliferation Ki-67)
- H1-4 (H1.4 linker histone, cluster member)
- MAP4K4 (mitogen-activated protein kinase kinase kinase kinase 4)
- FNDC3A (fibronectin type III domain containing 3A)
- TTC28 (tetratricopeptide repeat domain 28)
- CENPF (centromere protein F)
- ZC3HAV1 (zinc finger CCCH-type containing, antiviral 1)
- SPAG9 (sperm associated antigen 9)
- NPM1 (nucleophosmin 1)
- COL3A1 (collagen type III alpha 1 chain)
- AFF4 (ALF transcription elongation factor 4)
- SGO2 (shugoshin 2)
- RIGI (RNA sensor RIG-I)
- DSCAM (DS cell adhesion molecule)
- IFIH1 (interferon induced with helicase C domain 1)
- RPL4 (ribosomal protein L4)
- SEMA3A (semaphorin 3A)
- CKAP2 (cytoskeleton associated protein 2)
- STAT1 (signal transducer and activator of transcription 1)
- H1-0 (H1.0 linker histone)
- CALM2 (calmodulin 2)
- KMT2C (lysine methyltransferase 2C)
- RCOR1 (REST corepressor 1)
- GPC3 (glypican 3)
- RPS2 (ribosomal protein S2)
- HSP90AA1 (heat shock protein 90 alpha family class A member 1)
- MED12L (mediator complex subunit 12L)
- NR2F1 (nuclear receptor subfamily 2 group F member 1)
- HNRNPA2B1 (heterogeneous nuclear ribonucleoprotein A2/B1)
- KDM4C (lysine demethylase 4C)
- CUL4B (cullin 4B)
- HERC5 (HECT and RLD domain containing E3 ubiquitin protein ligase 5)
- TOP2A (DNA topoisomerase II alpha)
- ABCF1 (ATP binding cassette subfamily F member 1)
- NUSAP1 (nucleolar and spindle associated protein 1)
- VPS54 (VPS54 subunit of GARP complex)
- CEP350 (centrosomal protein 350)
- BAZ1A (bromodomain adjacent to zinc finger domain 1A)
- ENO1 (enolase 1)
- PRELID2 (PRELI domain containing 2)
- ANXA1 (annexin A1)
- ZFP36 (ZFP36 zinc finger CCCH-type)
- PSMD8 (proteasome 26S subunit, non-ATPase 8)
- ANXA5 (annexin A5)
- SLC5A3 (solute carrier family 5 member 3)
- OPHN1 (oligophrenin 1)
- MEF2A (myocyte enhancer factor 2A)
- TOX (thymocyte selection associated high mobility group box)
- FAF1 (Fas associated factor 1)
- TFRC (transferrin receptor)
- UGGT1 (UDP-glucose glycoprotein glucosyltransferase 1)
- NBAS (NBAS subunit of NRZ tethering complex)
- CCT5 (chaperonin containing TCP1 subunit 5)
- BPTF (bromodomain PHD finger transcription factor)
- WSB1 (WD repeat and SOCS box containing 1)
- FRYL (FRY like transcription coactivator)
- STAT3 (signal transducer and activator of transcription 3)
- SZRD1 (SUZ RNA binding domain containing 1)
- NAMPT (nicotinamide phosphoribosyltransferase)
- DST (dystonin)
- KPNA1 (karyopherin subunit alpha 1)
- EIF3I (eukaryotic translation initiation factor 3 subunit I)
- SRP9 (signal recognition particle 9)
- ACIN1 (apoptotic chromatin condensation inducer 1)
- KNL1 (kinetochore scaffold 1)
- ESYT2 (extended synaptotagmin 2)
- ATP2A2 (ATPase sarcoplasmic/endoplasmic reticulum Ca2+ transporting 2)
- ABTB2 (ankyrin repeat and BTB domain containing 2)
- ILRUN (inflammation and lipid regulator with UBA-like and NBR1-like domains)
- LIN28B (lin-28 RNA binding posttranscriptional regulator B)
- BCAP31 (B cell receptor associated protein 31)
- IGF2BP1 (insulin like growth factor 2 mRNA binding protein 1)
- DYNC1LI2 (dynein cytoplasmic 1 light intermediate chain 2)
- UPP1 (uridine phosphorylase 1)
- H1-2 (H1.2 linker histone, cluster member)
- NUP98 (nucleoporin 98 and 96 precursor)
- GPHN (gephyrin)
- MAPRE1 (microtubule associated protein RP/EB family member 1)
- ECT2 (epithelial cell transforming 2)
- SAMD4A (sterile alpha motif domain containing 4A)
- NOLC1 (nucleolar and coiled-body phosphoprotein 1)
- HDAC9 (histone deacetylase 9)
- TASOR2 (transcription activation suppressor family member 2)
- HMGN2 (high mobility group nucleosomal binding domain 2)
- YWHAG (tyrosine 3-monooxygenase/tryptophan 5-monooxygenase activation protein gamma)
- NGLY1 (N-glycanase 1)
- SLC2A13 (solute carrier family 2 member 13)
- CDC14A (cell division cycle 14A)
- DCBLD2 (discoidin, CUB and LCCL domain containing 2)
- TMEM135 (transmembrane protein 135)
- NUP107 (nucleoporin 107)
- RPL3 (ribosomal protein L3)
- ETV1 (ETS variant transcription factor 1)
- SQSTM1 (sequestosome 1)
- EML4 (EMAP like 4)
- KIAA1328 (KIAA1328)
- NDUFS1 (NADH:ubiquinone oxidoreductase core subunit S1)
- NOTCH2 (notch receptor 2)
- SLC20A2 (solute carrier family 20 member 2)
- MYEF2 (myelin expression factor 2)

Decreased expression (100):
- COL11A1 (collagen type XI alpha 1 chain)
- TSC22D2 (TSC22 domain family member 2)
- ITGAV (integrin subunit alpha V)
- VIM (vimentin)
- PEG10 (paternally expressed 10)
- PABPC1 (poly(A) binding protein cytoplasmic 1)
- CDH10 (cadherin 10)
- FNDC3B (fibronectin type III domain containing 3B)
- ZFAND3 (zinc finger AN1-type containing 3)
- PHIP (PHIP subunit of CUL4-Ring ligase complex)
- HSPA5 (heat shock protein family A (Hsp70) member 5)
- MRPS30 (mitochondrial ribosomal protein S30)
- ERBB4 (erb-b2 receptor tyrosine kinase 4)
- HNRNPU (heterogeneous nuclear ribonucleoprotein U)
- PLPP1 (phospholipid phosphatase 1)
- CDH6 (cadherin 6)
- STRN3 (striatin 3)
- FBXO11 (F-box protein 11)
- TMSB10 (thymosin beta 10)
- PGAP1 (post-GPI attachment to proteins inositol deacylase 1)
- RERE (arginine-glutamic acid dipeptide repeats)
- ADGRL3 (adhesion G protein-coupled receptor L3)
- HS3ST5 (heparan sulfate-glucosamine 3-sulfotransferase 5)
- PPP1R12A (protein phosphatase 1 regulatory subunit 12A)
- PFN1 (profilin 1)
- RAPGEF2 (Rap guanine nucleotide exchange factor 2)
- GALNTL6 (polypeptide N-acetylgalactosaminyltransferase like 6)
- PRR16 (proline rich 16)
- TENM3 (teneurin transmembrane protein 3)
- METAP2 (methionyl aminopeptidase 2)
- CALR (calreticulin)
- RPS16 (ribosomal protein S16)
- SRP54 (signal recognition particle 54)
- PDIA3 (protein disulfide isomerase family A member 3)
- KMT2E (lysine methyltransferase 2E (inactive))
- LYST (lysosomal trafficking regulator)
- FBL (fibrillarin rRNA 2'-O-methyltransferase)
- COTL1 (coactosin like F-actin binding protein 1)
- ACBD3 (acyl-CoA binding domain containing 3)
- SMURF2 (SMAD specific E3 ubiquitin protein ligase 2)
- BACH2 (BACH transcriptional regulator 2)
- HSP90B1 (heat shock protein 90 beta family member 1)
- PTPN12 (protein tyrosine phosphatase non-receptor type 12)
- ARIH1 (ariadne RBR E3 ubiquitin protein ligase 1)
- PTMA (prothymosin alpha)
- TXNRD1 (thioredoxin reductase 1)
- RAI1 (retinoic acid induced 1)
- ZNF207 (zinc finger protein 207)
- PPP4R1 (protein phosphatase 4 regulatory subunit 1)
- ADAM9 (ADAM metallopeptidase domain 9)
- LDHA (lactate dehydrogenase A)
- KDM2A (lysine demethylase 2A)
- AKAP9 (A-kinase anchoring protein 9)
- RBM25 (RNA binding motif protein 25)
- HCN1 (hyperpolarization activated cyclic nucleotide gated potassium channel 1)
- POTEF (POTE ankyrin domain family member F)
- EMP1 (epithelial membrane protein 1)
- NOP58 (NOP58 ribonucleoprotein)
- MARCKS (myristoylated alanine rich protein kinase C substrate)
- RAD51B (RAD51 paralog B)
- SLIT2 (slit guidance ligand 2)
- ASH1L (ASH1 like histone lysine methyltransferase)
- N4BP2L2 (NEDD4 binding protein 2 like 2)
- NFKBIA (NFKB inhibitor alpha)
- RBM39 (RNA binding motif protein 39)
- MAP4 (microtubule associated protein 4)
- PGK1 (phosphoglycerate kinase 1)
- MKLN1 (muskelin 1)
- NCOR1 (nuclear receptor corepressor 1)
- RFPL4B (ret finger protein like 4B)
- SETD5 (SET domain containing 5)
- RLF (RLF zinc finger)
- GOLGA4 (golgin A4)
- ZEB2 (zinc finger E-box binding homeobox 2)
- DMD (dystrophin)
- MAP1B (microtubule associated protein 1B)
- NRG1 (neuregulin 1)
- ERO1A (endoplasmic reticulum oxidoreductase 1 alpha)
- SOX5 (SRY-box transcription factor 5)
- COL1A2 (collagen type I alpha 2 chain)
- MEIS2 (Meis homeobox 2)
- USP15 (ubiquitin specific peptidase 15)
- LUC7L3 (LUC7 like 3 pre-mRNA splicing factor)
- RABGAP1L (RAB GTPase activating protein 1 like)
- TMEM123 (transmembrane protein 123)
- SLC38A1 (solute carrier family 38 member 1)
- PDIA6 (protein disulfide isomerase family A member 6)
- EIF2S3 (eukaryotic translation initiation factor 2 subunit gamma)
- MAML2 (mastermind like transcriptional coactivator 2)
- ARID4B (AT-rich interaction domain 4B)
- ABL2 (ABL proto-oncogene 2, non-receptor tyrosine kinase)
- MARCHF6 (membrane associated ring-CH-type finger 6)
- NR6A1 (nuclear receptor subfamily 6 group A member 1)
- PRRC2B (proline rich coiled-coil 2B)
- THBS1 (thrombospondin 1)
- PCBP2 (poly(rC) binding protein 2)
- EEF2 (eukaryotic translation elongation factor 2)
- GPBP1 (GC-rich promoter binding protein 1)
- CDC73 (cell division cycle 73)
- MYO10 (myosin X)
